Organism: Homo sapiens
Source: CM4AI KOLF21J CRISPRi Gene Perturbation Atlas, Harmonizome

Up-regulated genes (340):
ABCC2, ACHE, ACOT12, ADA, ADAM8, ADAMTSL3, ADCYAP1R1, AGER, AGPAT3, AK9, ANKLE1, ANKRD45, AP5S1, APBB1IP, APOC1, AQP3, ARAP2, ARHGAP40, ARL14EP, ARMC7, ARSJ, ATP4A, ATP7A, BBOX1, BBS7,
BCL6, BEGAIN, BET1, BMF, BMP5, BOLA3, BORCS6, BTBD17, BTG2, C10orf105, C11orf86, C20orf144, CAPZA1, CASTOR2, CASZ1, CATSPERE, CCAR1, CCDC97, CCER2, CD164, CDC42EP4, CDH6, CELA3B, CERCAM, CERK,
CFAP45, CFAP46, CFAP53, CFAP57, CFAP61, CFAP91, CFL1, CHGB, CHST13, CLC, CLIP3, COL6A6, CORO6, COX19, COX4I1, CPNE1, CRELD1, CRY2, CRYAB, CSF3R, CTU1, CYB5D2, CYP3A4, CYP46A1, DBNL,
DCHS1, DDX3X, DISP3, DLG4, DUSP19, DXO, DYNLT2, ECSCR, EFHC2, ELOVL4, ENTPD2, ERFL, ERLIN1, ETNK2, EXD1, F8A1, FAM209B, FAM20A, FAM90A1, FBP2, FBXO8, FDXR, FGF14, FGF20, FGFR3,
FMNL1, FOXL2NB, FRS3, FSTL3, FZD8, GALNTL6, GAR1, GCHFR, GCNT7, GFAP, GLUD2, GPNMB, GPR55, GPRC5A, GPRC5C, GRID1, GRN, GRXCR2, H3C1, H3C10, H4C6, HAL, HAPSTR2, HAS1, HAS2,
HAUS7, HDHD3, HIPK4, HNF4A, HORMAD2, HPSE, HSD3B7, HSF2BP, HTR1D, HTR3A, HTR6, IAPP, ICAM4, IFNGR1, IGFL3, IL10RB, JAG2, JAKMIP1, JPH2, KCNC3, KCTD7, KLF10, KLHL32, KLK10, KLK13,
KRABD3, KTI12, LAMB2, LCMT2, LEF1, LMF2, LRMDA, LRRC26, LUC7L2, MAGEE1, MAOB, MAP3K7, MAPK12, MARCHF9, MEMO1, MGAT5B, MICOS13, MISFA, MKKS, MMP11, MMP2, MMP21, MMP26, MPZ, MRPL22,
MRPL36, MT1F, MTSS1, MUS81, NASP, NBDY, NCF2, NCMAP, NEK10, NME5, NOC4L, NOXRED1, NPIPA5, NTF4, OR10A3, OR2A7, OSBPL7, OSCP1, OXGR1, P2RY11, PABPC5, PAFAH1B3, PDCD2L, PDIK1L, PFDN5,
PGAM2, PGGHG, PIGB, PLA2G2A, PLEKHG1, PLET1, PLIN2, PLLP, PLPP7, PMP22, PPL, PPP1R14C, PPP1R17, PPP1R9B, PRAF2, PRDM6, PRDX1, PRIMA1, PROK2, PRRG1, PRRG2, PSEN2, PSTPIP2, PTGER4, PTPN3,
PURA, PXMP2, RAB11FIP5, RAC3, RACK1, RAMP3, RASA4, RASGRP4, REC8, RECQL4, REEP4, RETREG1, RHOA, RHOU, RLN1, RNASE4, RNASEH1, RND1, RNF169, RPGRIP1, RPH3A, RPL15, RPL23A, RPL36A, RPS11,
RSPH3, RTEL1, RTL8B, RUMY1, RUNDC3B, S1PR5, SAG, SAMD14, SARM1, SAXO6, SCARF1, SCN2A, SERF2, SERPINB9, SERPINE3, SH3BGRL2, SHBG, SIDT1, SIGLEC10, SIK1, SLC10A4, SLC14A2, SLC25A10, SLC25A23, SLC25A45,
SLC2A14, SLC2A9, SLC35F3, SLC47A2, SLC49A3, SLC4A3, SMAP2, SNCG, SOD3, SORBS2, SOX11, SPACA9, SPAG4, SPAST, SPATA45, SPTB, SSRP1, SSUH2, STARD6, SUMF2, SUSD5, SVEP1, TBC1D2B, TCF7, TEDC1,
TEKT3, TERB1, TEX15, TGFBR3L, THEM6, TIGD2, TIGD5, TJP3, TMEM120A, TMEM129, TMEM186, TMEM233, TMEM81, TMPRSS5, TMPRSS7, TRIM66, TRMT9B, TSBP1, TTC22, TYMP, UBAP1L, UBOX5, UFSP1, UTS2, WDR72,
WNT2B, ZC3HAV1L, ZFP64, ZFTRAF1, ZFYVE19, ZNF462, ZNF517, ZNF555, ZNF561, ZNF593OS, ZNF658, ZNF765, ZNF862, ZSCAN20, ZXDC

Silenced gene: NAT10
